# CPC012 MCF7 24H-BRD-K41220170-10.0

Organism: Homo sapiens
Source: Enrichr library LINCS L1000 Chem Pert
Set type: genes differentially expressed after treatment with a drug or compound
Resource: https://clue.io/

Up-regulated or higher (209):
ABCC3 ABCF2 ABCF3 ACLY ADAR ADARB1 ADCYAP1 ADH5 ADSL AGFG2 AHCYL2 AKR1C2 AKR7A2 ALAS1 ALDH3A2 ALDH7A1 ALPK3 ANK1 ANXA2P2 APIP APOE APPBP2 ARFIP2 ARHGAP11A ARHGAP12
ARHGAP19 ARHGAP22 ARID1A ASCL1 ATF2 ATF5 ATP13A1 ATP6V0A1 ATP6V0E1 B9D2 BABAM2 BAP1 BASP1 BDH2 BIRC2 BMAL1 BNIP3 BTG3 C2CD2L CACNA1D CACNA1F CADM4 CALCRL CALM1 CALU
CAPRIN1 CARD10 CCDC144A CCNA1 CCNA2 CCND2 CCR3 CD3E CDKN2D CDO1 CEBPD CEP85 CFH CHD5 CHIT1 CLASP2 CLCN4 CLEC4A COPS7B COPS8 COPZ2 CRH CRYGA CRYGB CRYGC
CT62 CTAG2 CTSS CXCR6 CYP2A6 DCLK1 DCTD DCUN1D4 DDX31 DDX52 DHRS12 DKK3 DNMT3L DPM2 DPT DPY19L2P2 DR1 DST DTL DUSP22 DYNC1LI2 EDA2R EDEM3 EI24 EIF3A
ELK1 ELP4 EN2 EPHA3 ERBB3 ESRRA ETV2 FAM182B FBL FBXO24 FMO5 FOSL2 FOXO4 FRS2 FSHB GALR2 GBX2 GHR GK GNA11 GNAI2 GNAI3 GNAQ GNAS GOLGB1
GPRASP3 GRK6 GSTM1 GTF2H3 GUCY1B1 GUCY1B2 H2AX HEG1 HIC2 HLA-F-AS1 HMGXB4 HNRNPD IFT122 IGF1R IKBKB IL17RC IL1R2 IRS1 ITGB3 KAT2B KAT8 KCNA3 KCNJ1 KCNJ16 KDM6A
LAMA1 LIMCH1 LIN7A LLPH MACROH2A1 MAP2K2 MCOLN1 MEIS3P1 MELK MIF MLLT11 MPC2 MTCL1 NBR1 NCR3 NOX4 NPAS2 NPTN NPY NR2F6 NR3C1 NRP2 PACSIN3 PCDH1 PKLR
PKP3 PLS1 PLXNA1 PPIG PPIL2 PPP6R1 PROM1 PRRC2A PTGES PTK2B PTPN12 PTPRC RABL6 RFC5 RGS5 RMC1 RNF34 RPL18 SMC1A SNX6 SPIDR ST3GAL6 SYNGR3 SYTL2 TAF7L
TCP11L1 TM9SF2 TOR3A TTC23 VCAM1 WASHC3 XK ZNF593 ZWILCH

Down-regulated or lower (176):
AARSD1, AASDHPPT, ACTN4, ACTR2, ACTR5, ADAM5, ADCY1, ADCY2, ADGRB1, ADGRE3, AGER, AKAP13, ALX3, AMD1, ANKHD1, ANXA2, ANXA5, AP1M2, APAF1, APC2, ARHGAP26, ARID4B, ARRB2, ASGR1, ASGR2,
ASMT, ASXL2, ATOX1, ATP2A3, ATP6V0A1, ATP6V1D, ATRX, AVPI1, AZGP1P1, BAHD1, BCKDK, BCL6, BECN1, BLCAP, C8orf44, CACNG2, CALML3, CAPZA2, CBX3, CCDC25, CCHCR1, CD24, CD44, CD86, CD8A,
CDC40, CDC42EP3, CDHR5, CDV3, CENPC, CHAT, CHD3, CHRNA4, CIAO3, CLASP2, CLCA1, CLIC3, CLINT1, CMKLR1, CNOT4, COA1, COASY, COBLL1, CROCC, CRYBB1, CSPG5, CTRL, CUL9, CYP1A1, DAXX,
DCAF8, DCAKD, DEGS1, DGCR6L, DIPK2B, DMP1, DNAH17, DNAI2, DNAJC4, DNASE1L1, DSCC1, DSP, DUSP4, EBAG9, EED, EFCAB14, EIF1, EIF2AK1, EIF4G1, ELK4, ELP1, EML3, EMX2, EOLA2, EPHA3,
EPO, EPS8L1, FBLN2, FBXO11, FERMT2, FGFR2, FKBP4, FPGT, FTCD, GABRG2, GAS2, GLOD4, GMIP, GNAS, GNPAT, GPR161, GUCY1A2, HEATR1, HFE, HILPDA, HINT1, HLA-DMA, HOXA10, HOXC4, HR44,
HRC, IKBKE, ISL1, JMJD6, JPT2, LINC01565, MNAT1, MOG, MRM2, MRPL19, MYO1F, NPAS2, NRIP3, NUDT21, NUSAP1, OGT, P2RY13, PAPPA2, PGGT1B, PLEKHH3, PLOD3, POP4, PRDX6, PSME4, RAB11B,
RBM48, RBPMS, RFX5, RLBP1, RNF128, RPS6, SATB1, SHB, SLC25A46, SMNDC1, STAT5B, TAF6, TBC1D16, TCERG1, TCF3, TGFBR2, TRAM2, TRAPPC6A, TRIB1, TSPAN3, TUBB6, UBE3C, USP14, VPS72, ZC2HC1C,
ZNF10
